LJP006 MCF7 24H-HG-5-88-01-10
Homo sapiens, Enrichr library LINCS L1000 Chem Pert

Set type: genes differentially expressed after treatment with a drug or compound
Resource: https://clue.io/

Up-regulated or higher (35):
LYVE1, VWF, MAOA, ZBTB38, ERBB3, ANXA4, RBP4, TSKU, PIP, IFI16, LPIN1, WASL, FABP4, OSBPL1A, SGCE, TMT1A, ZBED2, TIPARP, DDIT4, CRISP3, SELENOP, ZFP36L1, CP, HSD17B11, PEG10,
CCNG2, ADIPOQ, RBPMS, LAMA3, PLIN1, RPS4Y1, APOD, VSIG4, CLEC2B, PDGFD

Down-regulated or lower (24):
- LMNB1 (lamin B1)
- EXOSC4 (exosome component 4)
- JAG1 (jagged canonical Notch ligand 1)
- MPO (myeloperoxidase)
- ODC1 (ornithine decarboxylase 1)
- PHLDA2 (pleckstrin homology like domain family A member 2)
- GINS2 (GINS complex subunit 2)
- EBP (EBP cholestenol delta-isomerase)
- SERPINA1 (serpin family A member 1)
- SPARC (secreted protein acidic and cysteine rich)
- CA2 (carbonic anhydrase 2)
- CDC25A (cell division cycle 25A)
- ISG15 (ISG15 ubiquitin like modifier)
- IFIT1 (interferon induced protein with tetratricopeptide repeats 1)
- RRM2 (ribonucleotide reductase regulatory subunit M2)
- CKB (creatine kinase B)
- PRDX2 (peroxiredoxin 2)
- CCNE2 (cyclin E2)
- CDC6 (cell division cycle 6)
- MYBL2 (MYB proto-oncogene like 2)
- TMPO (thymopoietin)
- POLE2 (DNA polymerase epsilon 2, accessory subunit)
- ATAD2 (ATPase family AAA domain containing 2)
- KLHL21 (kelch like family member 21)
